Organism: Homo sapiens
Source: KEA3, L1000FWD kinase drug targets library
Content: genes that change under drugs that target the kinase (L1000)

Genes (476):
EIF5A, ITGBL1, PLAUR, AKAP9, WWTR1, TMEM70, SOD2, SLC1A1, FILIP1L, IL1RN, RPL37A, CCDC88A, EI24, ZNF302, TMEM50A, TUBA4A, DKK1, SERPING1, CLIC3, DNTTIP2, IGFBP1, TBX3, HERPUD1, SCGB1D2, PAN2,
ADO, GULP1, MBNL1, MYO6, DCN, ASPM, SDC1, G6PD, PBK, H2BC5, FABP5, CPVL, NBPF10, MT1G, EVI2B, SRSF6, ZDHHC11, DPT, LPAR2, IGHM, AKR1B10, UPP1, MKNK2, GNG11, SPR,
PRSS2, HTRA1, CAB39, MEIS2, PLAAT4, DMD, CXADR, AP1S2, MLPH, PRSS3, RIN2, NR2F2, CD59, PPIF, GSTO1, MINDY1, TSPAN13, FHL1, JAM3, PSMB10, FSTL1, MGAT4B, MUC16, HLA-DQA1, LTF,
RHOBTB3, EPN2, GPC4, RARRES2, YES1, SRGN, TSPAN8, CSF2RB, CETN3, CAV2, KCTD9, PRKCB, LHFPL2, KIF14, BNIP3L, CLDN10, PFDN5, NEK7, SPON1, CCNL1, PDGFD, SMC4, STOM, ATP9A, CHRDL1,
SWAP70, TGFBR3, SERPINE1, SH3GL2, ODC1, CTDSP2, TUG1, CXCL9, TNS1, GTPBP8, DDX21, HNMT, TGFA, FCGR2B, BST2, PRL, EFNB2, ABCA8, CELF2, AHNAK2, ALDH3A2, PSME4, GLA, CD93, BDNF,
SERPINB5, RNF113A, NR2F1, TLE4, HEY1, DYRK3, PRAME, KCNK12, PSAT1, DDX3Y, RAMP1, HOOK2, SPINK1, AKR1C2, NMT2, RDX, HOXB7, TXNIP, OLFML2A, IFIT3, LPCAT1, CA2, COASY, ARPC5L, CLIC4,
ATP2C1, PCK1, PRDX2, POLG2, MT1H, CKB, DNAJB1, AUTS2, ITM2A, TRAT1, SDC2, PLOD2, ADAM12, CAV1, HSD17B11, PTGER2, BST1, ABCC4, S100A2, IL7R, HNRNPD, P3H2, GALNT14, DIRAS3, HNRNPA0,
TOX3, HEBP1, RPS27L, ZNF586, EIF1AY, WTAP, SS18L1, MT1F, CDH1, EAF2, IFRD1, SPARC, GUCY1A1, LSR, LYPD1, CKS1B, TAX1BP3, ESR2, CLGN, UFC1, MAOB, CASD1, PDLIM3, BHLHE41, TSPAN31,
PBXIP1, SLC35F2, HS3ST2, TP53, CD24, PRR7, IRF6, PLPP3, SPINT2, TGFBI, ANKRD10, AKR1C3, NPY, ALOX5, MMD, PSMC3IP, UAP1, H4C3, BANK1, NAV3, PLEKHF2, FCER1G, EFHD1, FBLN1, ZW10,
PLCB4, NR4A2, CXCL14, ASNS, CGRRF1, TCF4, TIMP3, UTP3, SMYD2, COLEC12, TARS1, AKR1C1, DERL1, BEX1, MET, NAP1L2, SCG5, GUSBP11, GOLM1, SEL1L3, ATP5MC2, VCAN, MXRA5, NSDHL, SLC5A6,
VCPKMT, PHACTR2, SRSF7, TMSB15A, DHRS2, TPD52, MCOLN1, NPAS2, CYP4B1, SULF1, MARCHF3, HMGB2, CXCL1, ITGA7, MSL1, NR4A1, SLC16A4, SNN, PMF1, GTF2H5, LMO3, MAGEA3, RDH11, GABRP, NFAT5,
PCK2, MRPS16, PSD3, AXIN1, ATF4, RPS4Y1, CBS, KLF10, MT1HL1, MAP3K5, COL5A2, NPY1R, ICMT, SST, MAGEA6, P4HTM, ANP32E, EFEMP1, RPA3, CA12, RIMS3, MLLT3, SCEL, TRIM36, PTN,
DAB2, RAB31, SPTBN1, IRAK1, MYB, NUSAP1, H2AZ2, CORO1A, PDGFRA, TSC22D3, TNFSF10, KRT13, PAM, AMIGO2, ALDH5A1, PTGS1, ENO2, FBN1, PHACTR1, EPS8, LCP1, CASP2, MT2A, MICAL2, ZNF692,
STMN1, NEDD4, VTCN1, IGFBP5, FOLR1, STAR, CST3, CAVIN2, WDR45B, CD9, TPR, IER5, ZBED2, PAPSS2, LOX, SHMT2, TES, IFI16, F2R, RIPK2, TACSTD2, TLE1, FGL2, TMT1A, MTUS1,
CMAHP, PRUNE2, KDM5D, GGH, PDLIM5, CCDC28A, PPP2R3C, CCNL2, HMOX1, PAK2, CHIC2, FNDC3B, CDC42BPA, DCAF10, NDRG2, NEDD9, RAB11FIP2, RRAGD, MALL, GREM1, ATG3, UFM1, MMP9, APOD, GYG1,
POU2AF1, CEBPG, FASTKD5, PYCR1, LAMA4, JADE2, ST18, KHDRBS3, TMOD1, CRABP2, FLNA, NEK2, TTK, IRAG2, MEIS1, ENOPH1, RBM47, SLC7A11, GRAMD2B, ITGB5, PRSS23, P4HB, PODXL, PSMC2, XIST,
NEBL, PHGDH, TGFBR2, STEAP1, SCAND1, S100A14, SLIT2, GALNT1, EGFR, C1S, ITGAM, SLC3A2, MSRA, SERPINF1, ADI1, IFITM2, KIF20A, CD55, CD99, SPINT1, ZFPM2, GSTM3, PMP22, ENC1, EXOSC4,
VEGFA, IKBKE, MRPS30, EMX2, DPP4, LZTFL1, SEMA3C, CCN2, SORBS2, PCSK6, DCK, ZNF84, COL11A1, KRT6A, GMPR, EIF5, FKBP11, ANXA9, TAX1BP1, TMEM204, ME1, PSMD10, CRIM1, THBS2, KAZN,
HPGD, IGKV4-1, OXA1L, CSGALNACT1, GCA, PTP4A1, ZEB1, RNASE1, PPP1R3C, DST, GLUL, H4C8, GPM6B, PLAGL1, CALCA, KCNJ2, RET, SHB, IFITM3, NUP133, IGL, DDX17, SRD5A1, ADGRF5, XPOT,
HDAC6

Set: SYK LJP002 MDAMB231 24H:BRD-K53281329-001-01-9:10
